CRCGN013_HEPG2_24H:N20
Homo sapiens, Harmonizome dataset Carcinogenome Chemical Perturbation Carcinogenicity Signatures

acetonitrile 20.2 um perturbation at 24 h in HEPG2 (Carcinogenome)

Set type: small molecule perturbation
Association: gene-small molecule perturbation associations by differential expression of gene following small molecule perturbation
Measurement: gene expression by L1000 assay

Increased expression (24):
- PPARG (peroxisome proliferator activated receptor gamma)
- CHMP6 (charged multivesicular body protein 6)
- UBQLN2 (ubiquilin 2)
- ABHD6 (abhydrolase domain containing 6, acylglycerol lipase)
- HLA-DRA (major histocompatibility complex, class II, DR alpha)
- GPER1 (G protein-coupled estrogen receptor 1)
- NUDT9 (nudix hydrolase 9)
- CIAO3 (cytosolic iron-sulfur assembly component 3)
- HLA-DMA (major histocompatibility complex, class II, DM alpha)
- CCL2 (C-C motif chemokine ligand 2)
- DNAJC15 (DnaJ heat shock protein family (Hsp40) member C15)
- LCN2 (lipocalin 2)
- PLCB3 (phospholipase C beta 3)
- PLSCR3 (phospholipid scramblase 3)
- STK10 (serine/threonine kinase 10)
- NR1H2 (nuclear receptor subfamily 1 group H member 2)
- ADRB2 (adrenoceptor beta 2)
- MYLK (myosin light chain kinase)
- P4HTM (prolyl 4-hydroxylase, transmembrane)
- LRP10 (LDL receptor related protein 10)
- HOXA10 (homeobox A10)
- EPHB2 (EPH receptor B2)
- DDX42 (DEAD-box helicase 42)
- VGLL4 (vestigial like family member 4)

Decreased expression (16):
- ST6GALNAC2 (ST6 N-acetylgalactosaminide alpha-2,6-sialyltransferase 2)
- ZNF586 (zinc finger protein 586)
- GTPBP8 (GTP binding protein 8)
- EXT1 (exostosin glycosyltransferase 1)
- LDHD (lactate dehydrogenase D)
- TLCD3A (TLC domain containing 3A)
- ITGB1BP1 (integrin subunit beta 1 binding protein 1)
- SLC35F2 (solute carrier family 35 member F2)
- HEATR1 (HEAT repeat containing 1)
- CCNB2 (cyclin B2)
- EIF5 (eukaryotic translation initiation factor 5)
- LAP3 (leucine aminopeptidase 3)
- EGF (epidermal growth factor)
- FBXO7 (F-box protein 7)
- ZNF134 (zinc finger protein 134)
- ZNF587B (zinc finger protein 587B)
